Organism: Mus musculus
Source: Enrichr library TF Perturbations Followed by Expression
Set type: genes differentially expressed after knockdown, knockout, mutation or overexpression of the named gene
Resource: http://www.ncbi.nlm.nih.gov/geo/

Up-regulated or higher (305):
Abracl, Actn1, Adamdec1, Adgre1, ADGRE4P, Adgre5, Ahsp, Akr1a1, Alas2, Alox5ap, Anp32b, Anxa1, Anxa11, Anxa5, Ap3s1, Apoe, Arl4c, Arl6ip5, Arpc1b, Arrb2, Asah1, Atp11b, Atp1b3, Atp5mf, Atp5pd,
Atp6ap2, Atp6v0c, B4galt1, Bcl11b, Bnip3l, C1qa, C1qb, C1qc, Camp, Capns1, Capza1, Capza2, Cat, Ccdc74a, Ccl5, Ccnd2, Cd28, Cd3d, Cd3e, Cd3g, Cd44, Cd5, Cd5l, Cd8b1, Cd9,
Cdkn2d, Cebpb, Chmp4b, Cited2, Clec7a, Cmtm6, Cnn2, Coro1b, Cotl1, Cox5a, Cox6a1, Cox6b1, Cox6c, Cox7a2, Cox7a2l, Creg1, Crip1, Csf1r, Cst3, Ctsb, Ctsd, Ctsw, Cxcr4, Cyb5a, Cytip,
Dapl1, Ddit4, Ddx3y, Dek, Dgka, Dnajc15, Dusp1, Edf1, Eef1b2, Efhd2, Eif3e, Eif3f, Eif4b, Elovl5, Emb, Emp3, Entrep3, Esyt2, F13a1, Fcer1g, Fcgr4, Fkbp5, Flna, Fxyd5, Fyb1,
Fyn, Glrx5, Gltp, Glud1, Glul, Gm2a, Gnai2, Gpr65, Gpsm3, Gpx1, Gpx4, Gramd4, Grina, Grn, Gstp1, Gsr, Gzma, H2az1, H2bc13, H2bc4, H3c7, H4c3, Heca, Herpud1, Hexa,
Higd2a, Hint1, Hmox1, Hnrnpab, Hp, Hpcal1, Hsd11b1, Dap, Id2, Ifitm1, Ifitm2, Ifitm3, Ifngr1, Igfbp4, Ighg1, Ighg3, Ighm, Igk, Il18r1, Il2rb, Il5, Il7r, Iscu, Itgal, Itgb2,
Itgb7, Itm2b, Itm2c, Jak2, Jchain, Kbtbd11, Kdelr1, Klrd1, Lamp1, Laptm5, Lat, Lck, Lcn2, Ldha, Lef1, Leprotl1, Lgals1, Lgals3, Lgals3bp, Lilrb4a, Lst1, Ltf, Mdh2, Mettl9, Micall1,
Mmp8, Mpeg1, Mrc1, Mrfap1, Msrb1, Myd88, Myh9, Myl6, Ndfip1, Ndufa1, Ndufa13, Ndufa2, Ndufv3, Nfkb1, Nfkbia, Nkg7, Notch1, Npc2, Nptn, Nr1i3, NR1I4, Nr2f6, Nr4a1, Nrgn, Oaz1,
Otulinl, P4hb, Pcbp2, Pdcd4, Pde2a, Pf4, Pgd, Pgk1, Picalm, Pigq, Pik3ip1, Pkm, Plbd1, Pomp, Ppbp, Ppp1cb, Ppp1r18, Ppp1r21, Ppp2r1a, Prdx1, Prelid1, Prex1, Prkch, Prkcq, Prr13,
Psca, Psme1, Ptpn22, Rab8b, Rap1b, Rapgef6, Rassf5, Rgs10, Rgs2, Rhog, Rnf149, Rpl14, Rpl27, Rpl35a, Rpl36, Rpl36al, Rpl37a, Rplp1, Rplp2, Rps6ka1, Rpsa, S100a10, S100a11, S100a4, S100a6,
S100a8, S100a9, Saraf, Sat1, Sec61g, Selenop, Selplg, Sem1, Septin9, Gda, Slc3a2, Slc40a1, Slc4a1, Slpi, Smad4, Smc4, Smpdl3a, Snrpf, Snrpg, Spcs3, Spn, Ssh2, Stk10, Stk4, Taldo1,
Tcf7, Tent5c, Tgfbi, Thy1, Tmbim6, Tmed2, Tmem176b, Tmem50a, Tmem71, Tmsb10, Tox2, Tsc22d1, Tsc22d3, Tspan13, Ttyh3, Txnip, Tyrobp, Ubr5, Vcam1, Vcp, Vdac2, Vim, Wasf2, Xbp1, Ybx3,
Ywhab, Ywhah, Ywhaz, Zfp36l2, Zyx

Down-regulated or lower (160):
Cd52, S1pr1, Cr2, Tnfrsf13c, Zfp36l1, Prkcb, Actg1, Rpl4, Snn, Bach2, Ctsz, Cd83, Fau, Hnrnph1, Srsf5, Leng8, Helz2, Hhex, Clec2l, Rpl32, Cables2, Cd38, Bank1, Mzb1, Dalrd3,
Spib, Arhgdib, Rps2, Iglc2, Ctsh, Cd37, B3gnt5, Ly6d, Mylip, Fcrla, Fcrl1, Fcmr, Ly86, Cxcr5, Ralgps2, Rpl7a, Coro1a, Pabpn1, Fam43a, Gga2, Shisa5, Ccr6, Blnk, Ciita, Snx2, Rps24,
Malt1, Rpl3, Lrrk2, Fus, Rpl6, Eif4a2, Rpl26, Atp2a3, Stt3b, Ell3, Rpl28, Ptpn6, Ddx5, Niban3, Eef2, Rps5, Xist, Sash3, Rpl13a, Cd24a, Syk, Rasgrp3, Cyb561a3, Irf8, Sh3bgrl3,
Slc22a16, Eef1a1, Cd55, Pld4, Malat1, Mir142, Rpl27a, Mef2c, Rabep2, Ncf4, Neil1, Cd22, Myo1c, Sipa1, Srpk3, Pxk, Fcgr2b, Itpr3, Lmo2, Ddx17, Pou2af1, Ccm2, H3f3b, H3f3a, Rpl10a,
Swap70, Arglu1, Fgd2, Snx8, Ppia, Zbtb18, Jund, Gimap8, Foxp1, Napsa, Plac8, Ms4a1, Cd79b, Acap1, Irag2, Mknk2, Sfpq, Pxdc1, Zfp36, Hvcn1, Rack1, Mif4gd, Gpr18, Syvn1, Ptp4a3,
Cd79a, Dok3, Blk, Rplp0, Btla, Cd72, Cd180, Cd19, Smim14, Gimap6, Map4k1, Limd1, Dusp2, Unc93b1, Actb, Btk, Serp1, Ccnl1, Tbc1d10c, Fos, Rpl12, Hnrnpa2b1, Ltb, Cd74, Tlr1,
Ptma, Tnfrsf13b, Btg1, Rpl19, Btg2, Dnajc7, Tpt1, Pold4, Rpl17

Gene set: XBP1 OE MOUSE GSE6980 CREEDSID GENE 1507
Study: GSE6980
